BRD-K10705233_GW405833 hydrochloride_MCF7_24.0_h_40.0_um
Homo sapiens, Harmonizome dataset LINCS L1000 CMAP Signatures of Differentially Expressed Genes for Small Molecules

Set type: small molecule perturbation
Association: gene-small molecule associations by differential expression of gene following small molecule perturbation
Measurement: gene expression by L1000 assay

Increased expression (32):
- ADAM10 (ADAM metallopeptidase domain 10)
- ALDH1A1 (aldehyde dehydrogenase 1 family member A1)
- ASNS (asparagine synthetase (glutamine-hydrolyzing))
- BTG1 (BTG anti-proliferation factor 1)
- BTG2 (BTG anti-proliferation factor 2)
- CD8A (CD8 subunit alpha)
- CHST2 (carbohydrate sulfotransferase 2)
- CLDN1 (claudin 1)
- CYP1B1 (cytochrome P450 family 1 subfamily B member 1)
- DDIT4 (DNA damage inducible transcript 4)
- DUSP4 (dual specificity phosphatase 4)
- DUSP5 (dual specificity phosphatase 5)
- GCLC (glutamate-cysteine ligase catalytic subunit)
- IFI16 (interferon gamma inducible protein 16)
- JAG1 (jagged canonical Notch ligand 1)
- KRT81 (keratin 81)
- MAN2A1 (mannosidase alpha class 2A member 1)
- MX1 (MX dynamin like GTPase 1)
- NUPR1 (nuclear protein 1, transcriptional regulator)
- PCP4 (Purkinje cell protein 4)
- PHGDH (phosphoglycerate dehydrogenase)
- PRUNE2 (prune homolog 2 with BCH domain)
- PSAT1 (phosphoserine aminotransferase 1)
- RAP1GAP (RAP1 GTPase activating protein)
- RPS6KA2 (ribosomal protein S6 kinase A2)
- SLC38A1 (solute carrier family 38 member 1)
- SLC7A11 (solute carrier family 7 member 11)
- SQSTM1 (sequestosome 1)
- ST3GAL5 (ST3 beta-galactoside alpha-2,3-sialyltransferase 5)
- TF (transferrin)
- TGFBI (transforming growth factor beta induced)
- TIPARP (TCDD inducible poly(ADP-ribose) polymerase)

Decreased expression (29):
- BIRC5 (baculoviral IAP repeat containing 5)
- EMP2 (epithelial membrane protein 2)
- JPT1 (Jupiter microtubule associated homolog 1)
- LAPTM4B (lysosomal protein transmembrane 4 beta)
- ASPM (assembly factor for spindle microtubules)
- GINS2 (GINS complex subunit 2)
- KPNA2 (karyopherin subunit alpha 2)
- H2AX (H2A.X variant histone)
- DLGAP5 (DLG associated protein 5)
- BUB1 (BUB1 mitotic checkpoint serine/threonine kinase)
- PTTG1 (PTTG1 regulator of sister chromatid separation, securin)
- TUBB4B (tubulin beta 4B class IVb)
- TYMS (thymidylate synthetase)
- GINS1 (GINS complex subunit 1)
- CDKN3 (cyclin dependent kinase inhibitor 3)
- H4C3 (H4 clustered histone 3)
- KIF20A (kinesin family member 20A)
- ZWINT (ZW10 interacting kinetochore protein)
- UBE2S (ubiquitin conjugating enzyme E2 S)
- MCM6 (minichromosome maintenance complex component 6)
- CDC25A (cell division cycle 25A)
- PRC1 (protein regulator of cytokinesis 1)
- TUBB3 (tubulin beta 3 class III)
- EVL (Enah/Vasp-like)
- IARS2 (isoleucyl-tRNA synthetase 2, mitochondrial)
- RRM2 (ribonucleotide reductase regulatory subunit M2)
- HMMR (hyaluronan mediated motility receptor)
- CENPU (centromere protein U)
- ATAD2 (ATPase family AAA domain containing 2)
